Organism: Homo sapiens
Source: Harmonizome dataset Tahoe Therapeutics Tahoe 100M Perturbation Atlas
Set type: drug perturbation
Association: gene-drug perturbation associations by differential expression of gene following drug perturbation
Measurement: gene expression by RNA-seq

Increased expression (100):
NEBL, SLIT2, RPS2, RPS6, IMMP2L, RBPJ, KTN1, SCD, ZCCHC7, RCC1, BNIP3, CTNNA3, CDH18, UBR5, ARHGAP32, BNIP3L, FMNL2, MLLT10, LRBA, SMG1, TAF15, BACH2, JARID2, ATP9A, SET,
HMGA1, GAPDH, RPS18, TTC17, N4BP2L2, NPM1, PRKDC, P4HA1, PRICKLE1, PFKFB4, PDE7A, MTHFD1L, RPL7, RPL3, SMARCC1, ZNF638, UBAP2, PCNX4, SRRM1, HUWE1, GYS1, WLS, DENND1A, RAB11FIP3, PAPOLA,
ERC1, ZNF146, TTC28, SNX14, TBC1D32, DARS1, CENPF, EEF1A1, HSPA8, SCFD1, TBC1D22A, TBC1D5, CBX5, TOM1L2, CCDC138, EIF4G1, LARS1, RNF220, PITPNC1, HDGF, SBF2, ZNF644, ZFP36L1, HERC4, PRPF40A,
USP37, ITSN1, HS2ST1, USP34, VEGFA, MSH4, TOP6BL, PYGL, MAP1LC3B, RPS3, EPRS1, VPS13A, ATXN2, EIF5B, HP1BP3, SETD5, NELFCD, CCSER1, ILF3, GNPDA1, NR6A1, SRPK1, UBE3A, CAMK1D, TRIO

Decreased expression (100):
ADGRG6 STAT1 ZFAND3 UBC CADM2 SEMA3D NALF1 APBB2 PDE4D DNAJC1 MAP3K14 ERBB4 EGR1 RPL23 RTN4 DDX5 RIGI IFI6 HSP90AA1 CTNNA1 HSPA5 FBXO11 GNAS RPS27A RAP1B
USP9X HMGB1 CELF2 TMEM41B NFIA ZNF608 OGA DDX3X JMJD1C TXNRD1 EXT1 PGK1 MIMS1 UBE2D3 TMSB10 RPLP1 RPS4X TUBB NFE2L2 VMP1 COL5A2 HNRNPD MYL12A SOX4 STAT3
NFAT5 SEPTIN7 FOXO3 HHIP GRID2 RPS24 MAML3 POLR2A EIF2AK2 MYL12B DDX17 DNAJA1 ANXA2 HNRNPA2B1 EXOC6B B2M JUN LOC112694756 BMPR2 PAN3 RAB7A RRAS2 TM9SF3 MAP1B PEG10
EEF2 PARP14 RERE GNAQ TNFRSF10B CAVIN1 ZNFX1 ADAM17 YBX1 IL6ST PPP3R1 UBE2E2 SETX ARID1B PARD3 SPRED2 PPP2CA ZC3H12B IFRD1 YAP1 RBM39 UCK2 RAB1A TRIP12 SHROOM3

Gene set: Fingolimod (hydrochloride)_C-33 A
Fingolimod (hydrochloride) perturbation in C-33 A cell line (Tahoe Therapeutics)
